# CPC006 MDST8 6H-nsc 23766-160.0

Organism: Homo sapiens
Source: Enrichr library LINCS L1000 Chem Pert
Set type: genes differentially expressed after treatment with a drug or compound
Resource: https://clue.io/

Up-regulated or higher (118):
- AASS (aminoadipate-semialdehyde synthase)
- ABCA2 (ATP binding cassette subfamily A member 2)
- ADAMTS7 (ADAM metallopeptidase with thrombospondin type 1 motif 7)
- ADIPOR1 (adiponectin receptor 1)
- AGK (acylglycerol kinase)
- ALDH7A1 (aldehyde dehydrogenase 7 family member A1)
- ALDOC (aldolase, fructose-bisphosphate C)
- AMACR (alpha-methylacyl-CoA racemase)
- AMDHD2 (amidohydrolase domain containing 2)
- AP2S1 (adaptor related protein complex 2 subunit sigma 1)
- ARID5B (AT-rich interaction domain 5B)
- ARRB2 (arrestin beta 2)
- ATF1 (activating transcription factor 1)
- ATP2A3 (ATPase sarcoplasmic/endoplasmic reticulum Ca2+ transporting 3)
- ATP6V0A1 (ATPase H+ transporting V0 subunit a1)
- C11orf71 (chromosome 11 open reading frame 71)
- C21orf91 (chromosome 21 open reading frame 91)
- C3AR1 (complement C3a receptor 1)
- CARMIL1 (capping protein regulator and myosin 1 linker 1)
- CASC3 (CASC3 exon junction complex subunit)
- CASP10 (caspase 10)
- CBFA2T2 (CBFA2/RUNX1 partner transcriptional co-repressor 2)
- CCDC59 (coiled-coil domain containing 59)
- CD3G (CD3 gamma subunit of T-cell receptor complex)
- CD4 (CD4 molecule)
- CD44 (CD44 molecule (IN blood group))
- CEP104 (centrosomal protein 104)
- CEP57 (centrosomal protein 57)
- CLTB (clathrin light chain B)
- CMC2 (C-X9-C motif containing 2)
- COL2A1 (collagen type II alpha 1 chain)
- COQ8A (coenzyme Q8A)
- DDX28 (DEAD-box helicase 28)
- DEFB1 (defensin beta 1)
- DKFZP434A062 (uncharacterized LOC26102)
- DKK3 (dickkopf Wnt signaling pathway inhibitor 3)
- DLEC1 (DLEC1 cilia and flagella associated protein)
- DMTF1 (cyclin D binding myb like transcription factor 1)
- DSP (desmoplakin)
- DUSP10 (dual specificity phosphatase 10)
- ECH1 (enoyl-CoA hydratase 1)
- EN1 (engrailed homeobox 1)
- EPS8L1 (EPS8 signaling adaptor L1)
- ETV2 (ETS variant transcription factor 2)
- EZH2 (enhancer of zeste 2 polycomb repressive complex 2 subunit)
- FDFT1 (farnesyl-diphosphate farnesyltransferase 1)
- FEZ2 (fasciculation and elongation protein zeta 2)
- FGA (fibrinogen alpha chain)
- FHL2 (four and a half LIM domains 2)
- FPGS (folylpolyglutamate synthase)
- GAPDH (glyceraldehyde-3-phosphate dehydrogenase)
- GATA1 (GATA binding protein 1)
- GPR107 (G protein-coupled receptor 107)
- GRK6 (G protein-coupled receptor kinase 6)
- GTF3C2 (general transcription factor IIIC subunit 2)
- HCG4 (HLA complex group 4)
- HHLA1 (HHLA1 neighbor of OC90)
- HINT1 (histidine triad nucleotide binding protein 1)
- HNF4G (hepatocyte nuclear factor 4 gamma)
- HNRNPH3 (heterogeneous nuclear ribonucleoprotein H3)
- HOMER2 (homer scaffold protein 2)
- HTATSF1 (HIV-1 Tat specific factor 1)
- HTR2C (5-hydroxytryptamine receptor 2C)
- IPO13 (importin 13)
- ITGA5 (integrin subunit alpha 5)
- ITGB4 (integrin subunit beta 4)
- JPT2 (Jupiter microtubule associated homolog 2)
- KIF18B (kinesin family member 18B)
- KIF5C (kinesin family member 5C)
- KLK8 (kallikrein related peptidase 8)
- LAMA2 (laminin subunit alpha 2)
- LOC100499177
- LRRC15 (leucine rich repeat containing 15)
- LSM14A (LSM14A mRNA processing body assembly factor)
- MARS1 (methionyl-tRNA synthetase 1)
- MBNL1 (muscleblind like splicing regulator 1)
- NPAS1 (neuronal PAS domain protein 1)
- NPAS2 (neuronal PAS domain protein 2)
- NPM1 (nucleophosmin 1)
- NPY (neuropeptide Y)
- NRIP2 (nuclear receptor interacting protein 2)
- NRIP3 (nuclear receptor interacting protein 3)
- PATJ (PATJ crumbs cell polarity complex component)
- PKP3 (plakophilin 3)
- PLPP1 (phospholipid phosphatase 1)
- PRCP (prolylcarboxypeptidase)
- PRPSAP2 (phosphoribosyl pyrophosphate synthetase associated protein 2)
- PRSS1 (serine protease 1)
- PSIP1 (PC4 and SRSF1 interacting protein 1)
- PTK2B (protein tyrosine kinase 2 beta)
- PTPRF (protein tyrosine phosphatase receptor type F)
- PWP1 (PWP1 homolog, endonuclein)
- RAMP2 (receptor activity modifying protein 2)
- RBMS1 (RNA binding motif single stranded interacting protein 1)
- RHAG (Rh associated glycoprotein)
- RHOA (ras homolog family member A)
- RHOV (ras homolog family member V)
- RRP1B (ribosomal RNA processing 1B)
- SEC22B (SEC22 homolog B, vesicle trafficking protein)
- SLC35A1 (solute carrier family 35 member A1)
- SMIM8 (small integral membrane protein 8)
- SORBS1 (sorbin and SH3 domain containing 1)
- SPTAN1 (spectrin alpha, non-erythrocytic 1)
- STUM (stum, mechanosensory transduction mediator homolog)
- TAF6 (TATA-box binding protein associated factor 6)
- TAFAZZIN (tafazzin, phospholipid-lysophospholipid transacylase)
- TERF2IP (TERF2 interacting protein)
- TIMCC (TIM double twin CX3C motif chaperone)
- TMPRSS3 (transmembrane serine protease 3)
- UBE2C (ubiquitin conjugating enzyme E2 C)
- UBQLN2 (ubiquilin 2)
- UCP3 (uncoupling protein 3)
- UTP14A (UTP14A small subunit processome component)
- VAMP3 (vesicle associated membrane protein 3)
- VEGFD (vascular endothelial growth factor D)
- WFDC8 (WAP four-disulfide core domain 8)
- XK (X-linked Kx blood group antigen, Kell and VPS13A binding protein)
- ZNF10 (zinc finger protein 10)

Down-regulated or lower (104):
DAPK3 HOXD10 CDHR1 CCL5 PDE4DIP PMS2P5 ELAVL1 DDX3X DUSP26 LDHC LOC100508797 RBM15B JMJD6 PTPN6 CASP3 IKBKB PRLH BNC2 DPF2 ANK1 CEP97 PSMD2 NRSN2 ARIH2 FKBP4
CPNE6 DPY19L2P2 ATXN7L1 HLA-DRA KIAA0753 IARS2 SNHG20 ACAA1 SLC26A1 KYAT3 ELF5 TCF3 GABRR2 GNPDA1 PPP2R5D PRR5 CDV3 ASCL1 KDELR3 TMT1A CACNA2D1 APOE TANC2 IGFBP1 CYP2A7P1
PLAAT1 APBB2 H2BC8 NCK2 ZSCAN18 HRH3 CRYZ MEAK7 AAGAB CASKIN2 SLC25A14 P2RY14 B3GALT1 BCLAF1 DDX19A AUP1 MELK PSMC6 GABBR2 CDC40 ITSN2 ISG20 FPGT PLEKHH3 ABR
CRB1 IGF1R DYNC2LI1 ESRRA ANO10 CDC16 SIRT3 LAMB4 PAK6 GRIN1 CEACAM5 ALX4 GNA12 FAM120A KIF5B CANT1 KIF14 NRTN SH3BP5 ERLIN1 BLMH LYRM1 SMIM2 CHIC2 L1CAM
PRPF40A CD164 IDUA NUP98
